Organism: Homo sapiens
Source: Harmonizome dataset Tahoe Therapeutics Tahoe 100M Perturbation Atlas
Set type: drug perturbation
Association: gene-drug perturbation associations by differential expression of gene following drug perturbation
Measurement: gene expression by RNA-seq

Increased expression (100):
- NALF1 (NALCN channel auxiliary factor 1)
- PDE10A (phosphodiesterase 10A)
- VGF (VGF nerve growth factor inducible)
- GRIK1 (glutamate ionotropic receptor kainate type subunit 1)
- SNTG1 (syntrophin gamma 1)
- SMYD3 (SET and MYND domain containing 3)
- RIMS2 (regulating synaptic membrane exocytosis 2)
- NRG1 (neuregulin 1)
- TXNRD1 (thioredoxin reductase 1)
- CNKSR3 (CNKSR family member 3)
- HSPA5 (heat shock protein family A (Hsp70) member 5)
- WWOX (WW domain containing oxidoreductase)
- ROBO1 (roundabout guidance receptor 1)
- MCL1 (MCL1 apoptosis regulator, BCL2 family member)
- NKAIN2 (sodium/potassium transporting ATPase interacting 2)
- RNF213 (ring finger protein 213)
- RIT2 (Ras like without CAAX 2)
- PDE4B (phosphodiesterase 4B)
- ARB2A (ARB2 cotranscriptional regulator A)
- NBEA (neurobeachin)
- PCSK1 (proprotein convertase subtilisin/kexin type 1)
- KCND2 (potassium voltage-gated channel subfamily D member 2)
- SLC7A2 (solute carrier family 7 member 2)
- SLC35F4 (solute carrier family 35 member F4)
- AUTS2 (activator of transcription and developmental regulator AUTS2)
- CACNA2D1 (calcium voltage-gated channel auxiliary subunit alpha2delta 1)
- STAT1 (signal transducer and activator of transcription 1)
- FGF14 (fibroblast growth factor 14)
- ADGRL2 (adhesion G protein-coupled receptor L2)
- EIF2AK2 (eukaryotic translation initiation factor 2 alpha kinase 2)
- NOVA1 (NOVA alternative splicing regulator 1)
- PEX5L (peroxisomal biogenesis factor 5 like)
- AOPEP (aminopeptidase O (putative))
- NCKAP5 (NCK associated protein 5)
- COL22A1 (collagen type XXII alpha 1 chain)
- LSAMP (limbic system associated membrane protein)
- MDGA2 (MAM domain containing glycosylphosphatidylinositol anchor 2)
- SASH1 (SAM and SH3 domain containing 1)
- STXBP5 (syntaxin binding protein 5)
- GPC6 (glypican 6)
- KCNB2 (potassium voltage-gated channel subfamily B member 2)
- DNAH5 (dynein axonemal heavy chain 5)
- TOX (thymocyte selection associated high mobility group box)
- SYT1 (synaptotagmin 1)
- GSE1 (Gse1 coiled-coil protein)
- MACF1 (microtubule actin crosslinking factor 1)
- HSP90AB1 (heat shock protein 90 alpha family class B member 1)
- PBX3 (PBX homeobox 3)
- IGF1R (insulin like growth factor 1 receptor)
- TENM1 (teneurin transmembrane protein 1)
- CHST8 (carbohydrate sulfotransferase 8)
- EXT1 (exostosin glycosyltransferase 1)
- CANX (calnexin)
- ZBTB20 (zinc finger and BTB domain containing 20)
- ARHGAP26 (Rho GTPase activating protein 26)
- PLCB1 (phospholipase C beta 1)
- RERE (arginine-glutamic acid dipeptide repeats)
- TSHZ2 (teashirt zinc finger homeobox 2)
- PSD3 (pleckstrin and Sec7 domain containing 3)
- GNL3L (G protein nucleolar 3 like)
- EGR1 (early growth response 1)
- NPAS3 (neuronal PAS domain protein 3)
- PCDH9 (protocadherin 9)
- PHF14 (PHD finger protein 14)
- CACNA1D (calcium voltage-gated channel subunit alpha1 D)
- TRAPPC9 (trafficking protein particle complex subunit 9)
- PRKD1 (protein kinase D1)
- IFI6 (interferon alpha inducible protein 6)
- DGKB (diacylglycerol kinase beta)
- GPC5 (glypican 5)
- FTL (ferritin light chain)
- JAZF1 (JAZF zinc finger 1)
- PTMA (prothymosin alpha)
- LOC112694756 (uncharaterized LOC112694756)
- INHBA (inhibin subunit beta A)
- UGGT2 (UDP-glucose glycoprotein glucosyltransferase 2)
- HNRNPD (heterogeneous nuclear ribonucleoprotein D)
- ANKRD17 (ankyrin repeat domain 17)
- RALYL (RALY RNA binding protein like)
- PTPRN2 (protein tyrosine phosphatase receptor type N2)
- PARP14 (poly(ADP-ribose) polymerase family member 14)
- MAP1B (microtubule associated protein 1B)
- AKT3 (AKT serine/threonine kinase 3)
- FBXL17 (F-box and leucine rich repeat protein 17)
- DST (dystonin)
- SMOC1 (SPARC related modular calcium binding 1)
- FHIT (fragile histidine triad diadenosine triphosphatase)
- PELI2 (pellino E3 ubiquitin protein ligase family member 2)
- VAV2 (vav guanine nucleotide exchange factor 2)
- DOCK5 (dedicator of cytokinesis 5)
- RALGAPA2 (Ral GTPase activating protein catalytic subunit alpha 2)
- PTK2 (protein tyrosine kinase 2)
- SCFD2 (sec1 family domain containing 2)
- GDAP1 (ganglioside induced differentiation associated protein 1)
- CNTNAP2 (contactin associated protein 2)
- KCTD8 (potassium channel tetramerization domain containing 8)
- ZNF804A (zinc finger protein 804A)
- RPTOR (regulatory associated protein of MTOR complex 1)
- PCSK2 (proprotein convertase subtilisin/kexin type 2)
- TMEM178B (transmembrane protein 178B)

Decreased expression (100):
- NDRG1 (N-myc downstream regulated 1)
- TOP2A (DNA topoisomerase II alpha)
- HSP90B1 (heat shock protein 90 beta family member 1)
- GBE1 (1,4-alpha-glucan branching enzyme 1)
- PLOD2 (procollagen-lysine,2-oxoglutarate 5-dioxygenase 2)
- CAMK1D (calcium/calmodulin dependent protein kinase ID)
- CENPF (centromere protein F)
- FAM13A (family with sequence similarity 13 member A)
- SGIP1 (SH3GL interacting endocytic adaptor 1)
- STC1 (stanniocalcin 1)
- WSB1 (WD repeat and SOCS box containing 1)
- GAPDH (glyceraldehyde-3-phosphate dehydrogenase)
- ZNF292 (zinc finger protein 292)
- RPS2 (ribosomal protein S2)
- KTN1 (kinectin 1)
- AKAP10 (A-kinase anchoring protein 10)
- PGK1 (phosphoglycerate kinase 1)
- JAM3 (junctional adhesion molecule 3)
- ERRFI1 (ERBB receptor feedback inhibitor 1)
- IGFBP2 (insulin like growth factor binding protein 2)
- NT5C3A (5'-nucleotidase, cytosolic IIIA)
- ZNF395 (zinc finger protein 395)
- KDM3A (lysine demethylase 3A)
- GRB10 (growth factor receptor bound protein 10)
- AURKA (aurora kinase A)
- WDR45B (WD repeat domain 45B)
- ELL2 (elongation factor for RNA polymerase II 2)
- FAM162A (family with sequence similarity 162 member A)
- P4HA1 (prolyl 4-hydroxylase subunit alpha 1)
- RPL37A (ribosomal protein L37a)
- DLGAP5 (DLG associated protein 5)
- NUCKS1 (nuclear casein kinase and cyclin dependent kinase substrate 1)
- CA8 (carbonic anhydrase 8 (inactive))
- RLF (RLF zinc finger)
- NUP58 (nucleoporin 58)
- ERO1A (endoplasmic reticulum oxidoreductase 1 alpha)
- TPX2 (TPX2 microtubule nucleation factor)
- G2E3 (G2/M-phase specific E3 ubiquitin protein ligase)
- VEGFA (vascular endothelial growth factor A)
- CHD1L (chromodomain helicase DNA binding protein 1 like)
- BNIP3L (BCL2 interacting protein 3 like)
- CTNNA1 (catenin alpha 1)
- DTNA (dystrobrevin alpha)
- HSP90AA1 (heat shock protein 90 alpha family class A member 1)
- ENO1 (enolase 1)
- NUF2 (NUF2 component of NDC80 kinetochore complex)
- PPME1 (protein phosphatase methylesterase 1)
- AFF1 (ALF transcription elongation factor 1)
- XPO1 (exportin 1)
- CABIN1 (calcineurin binding protein 1)
- RPS6 (ribosomal protein S6)
- ATAD2 (ATPase family AAA domain containing 2)
- HIVEP2 (HIVEP zinc finger 2)
- BNIP3 (BCL2 interacting protein 3)
- PDK3 (pyruvate dehydrogenase kinase 3)
- ARID4B (AT-rich interaction domain 4B)
- MALT1 (MALT1 paracaspase)
- PIAS2 (protein inhibitor of activated STAT 2)
- SNAPC3 (small nuclear RNA activating complex polypeptide 3)
- EGLN1 (egl-9 family hypoxia inducible factor 1)
- FXR1 (FMR1 autosomal homolog 1)
- DYRK1A (dual specificity tyrosine phosphorylation regulated kinase 1A)
- MXI1 (MAX interactor 1, dimerization protein)
- SMC4 (structural maintenance of chromosomes 4)
- RAB40C (RAB40C, member RAS oncogene family)
- GLG1 (golgi glycoprotein 1)
- CCNY (cyclin Y)
- RNF24 (ring finger protein 24)
- PFKFB4 (6-phosphofructo-2-kinase/fructose-2,6-biphosphatase 4)
- ZDHHC20 (zDHHC palmitoyltransferase 20)
- PPP6R3 (protein phosphatase 6 regulatory subunit 3)
- RPS25 (ribosomal protein S25)
- PPDPFL (pancreatic progenitor cell differentiation and proliferation factor like)
- MRPS6 (mitochondrial ribosomal protein S6)
- CHD1 (chromodomain helicase DNA binding protein 1)
- CDON (cell adhesion associated, oncogene regulated)
- LUC7L3 (LUC7 like 3 pre-mRNA splicing factor)
- ASPM (assembly factor for spindle microtubules)
- REV3L (REV3 like, DNA directed polymerase zeta catalytic subunit)
- MAP4K5 (mitogen-activated protein kinase kinase kinase kinase 5)
- SPAG5 (sperm associated antigen 5)
- KIF2C (kinesin family member 2C)
- EMSY (EMSY transcriptional repressor, BRCA2 interacting)
- CCDC88A (coiled-coil and HOOK domain protein 88A)
- TENT5A (terminal nucleotidyltransferase 5A)
- NGLY1 (N-glycanase 1)
- PDE7A (phosphodiesterase 7A)
- ATRN (attractin)
- H1-4 (H1.4 linker histone, cluster member)
- NUSAP1 (nucleolar and spindle associated protein 1)
- GOLGA4 (golgin A4)
- RPS12 (ribosomal protein S12)
- CKAP2L (cytoskeleton associated protein 2L)
- DENND1A (DENN domain containing 1A)
- MICU2 (mitochondrial calcium uptake 2)
- PTPN12 (protein tyrosine phosphatase non-receptor type 12)
- KANTR (KANTR integral membrane protein)
- ZCCHC8 (zinc finger CCHC-type containing 8)
- NKTR (natural killer cell triggering receptor)
- SREBF2 (sterol regulatory element binding transcription factor 2)

Set: Bestatin (hydrochloride)_SHP-77
Bestatin (hydrochloride) perturbation in SHP-77 cell line (Tahoe Therapeutics)
